Organism: Mus musculus (genes given as human orthologs)
Source: ChEA3 benchmark signatures
Content: genes that go up after a single transcription factor is knocked out, knocked down or overexpressed (GEO study)

Genes (269):
FABP4, TMEM37, PLIN2, CDSN, NAALAD2, FOXRED2, PNPO, MAPKAPK3, ST6GAL1, SULF2, TAGLN, FGFRL1, A4GALT, SLPI, BDNF, MVB12B, IGF1, MME, FAH, ADGRF5, DIO3OS, HRCT1, SORBS1, RTN2, ELFN1,
VAMP5, GALE, CSAD, FOXA1, LRP5, RTN4RL1, CAPN6, S100A3, ASPN, PTGS1, HSDL2, ACYP2, NR2F1, PGD, PRELP, CD151, EPHX2, ACTR3B, NR3C2, MMP3, CISD3, PROCR, PAPPA, KLF4, NET1,
GMDS, MGST3, ROM1, EYA4, PPARG, SRSF4, TESK2, DCAF10, SEMA3C, PTGFR, TRMT61B, UPP1, PGF, GPRASP3, CRYBG1, ADH1A, PPP1R13B, DGAT2, RAB39B, ADCY7, ACOT1, PKP2, TMEM86A, TSPAN12, SNAI2,
ATOH8, GZMB, PTPN3, CD24, MFAP3L, ACOT7, GJB4, CCNF, SYNE3, MTUS1, GGH, NIPAL1, IL1RN, GRK5, MKNK2, NECAP2, CAV1, GPD1L, ZC2HC1A, HOXC13, ABI3BP, RGS4, G0S2, ANGPTL4, SMOC2,
PKIA, LURAP1L, S100A1, MMS22L, DPEP1, SLC22A2, ORM1, DUSP22, DDAH1, FOXC1, ACAA2, TRA, FILIP1L, ID3, CDC42EP2, CAVIN2, MYL1, CTNNAL1, PRKAG2, RASSF6, ZFPM2, CCDC136, CLDN15, CCN3, IGF2BP2,
CENPS, PHF13, MAP3K5, TWF2, MEST, MAN1C1, SERTAD4, TRIM32, NPNT, COL3A1, ARHGAP44, AOC3, ADIPOQ, SUOX, ECHDC2, NR1H3, TMEM53, PAQR4, EBF3, AGT, RSPO3, ENPEP, TMPRSS11F, IFT74, CDHR1,
ACADM, CHST7, MFAP5, MGP, FHL1, CLDN1, ITM2A, SORCS2, MRPS6, MCAM, RAB9A, IRAK2, CD244, ABHD6, GVINP1, FAM117A, MRGPRF, TNS1, OTOR, PPM1L, ABHD3, PLA2G7, DDIT4L, PRDM16, ANGPT1,
TSPAN5, COMP, RGCC, SPARCL1, PRR5, KNG1, SLC12A7, ACSBG1, LIMS2, KANK3, CSRP2, DMP1, TTYH3, SBSN, ACTA1, GPER1, ITIH2, MGST2, SHROOM4, TLCD2, PDE3B, CALHM5, AFF3, TIPE1, TLE1,
MCUB, REEP6, MSX2, GPRIN3, ADGRG6, LPL, CCL17, PPP1R3C, P3H2, THBS2, RARRES2, AQP1, MSRA, RABGAP1L, FRZB, TNFSF11, SGMS2, CHST1, TNFRSF21, SLC18B1, OCIAD2, HSD11B1, PEX10, OGFOD3, CEBPA,
VNN1, ALCAM, EPAS1, LRRN3, TDRD7, TCF7L1, SIRT1, GALNT18, FMN1, PTN, PINK1, GLUL, UCP2, ARHGAP18, NIPSNAP1, HSPA1B, GAS2, RTKN2, ASTN1, ACY3, RSPO2, GPSM2, FHOD3, CXCR4, ADAM8,
STYXL2, NRN1, SH3YL1, PLIN4, KIF16B, BNIP3, SEPTIN6, HDAC6, SMAD6, CALML4, CXXC5, FETUB, TMEM134, PARP16, TPM2, ACTG2, RAP1GAP2, HSPA1A, CDK2AP2

Experiment: PPARG OE MOUSE GSE10192 CREEDSID GENE 2731 UP
